Organism: Homo sapiens
Source: Harmonizome dataset LINCS L1000 CMAP CRISPR Knockout Consensus Signatures
Set type: gene perturbation
Association: gene-gene associations by differential expression of gene A following perturbation of gene B
Measurement: gene expression by L1000 assay

Increased expression (250):
PERP, DSP, GNAS, TACSTD2, ASPN, NFATC3, AQP3, RGCC, PPL, KRT14, KRT19, CTNND1, KRT23, EMP1, TRIM29, KRT7, PEG10, CTSD, PLAAT3, HMOX1, PLK2, PROM1, LIMCH1, AKR1C2, KRT17,
STK26, TIMP3, CD9, NFKBIE, IER5, AMOTL2, SCPEP1, SH3BP4, MBL2, KRT6A, EPS8L2, MFAP5, TNS3, CASP2, KIAA0930, GADD45A, HSPA1A, FBLN2, SLPI, BGN, KRT5, H2BC12, PSCA, SFN, TBC1D8,
PLXNA1, JUP, H1-2, GDF15, EGR1, FTH1, CEL, AHR, YBX3, CCNG2, ABCG1, INHBA, ADGRF5, AEBP1, S100A14, TUFT1, S100A2, PTK2B, SIK1, LYPD3, NEAT1, FXYD3, FARP1, GPNMB, CP,
XIC, MGLL, AGAP1, SERPINB5, PLXNB2, AKAP9, NXN, UPK1B, S100A8, INHBB, ECM1, ACSL1, BASP1, MAP7, LY6E, IGF2R, WASL, ERMP1, CTSK, RIPK4, CST1, HSD17B2, PLXND1, SPINT1, CLDN4,
FNDC3B, KRT16, EXPH5, SMAD7, DUSP10, PXDC1, ADM, MYO6, ESRP2, TPPP3, SGK1, DDX3X, DOCK9, AKR1C1, SPATS2L, ESRP1, CDH1, NOTCH1, TUBB6, SOX4, GOLIM4, GJA1, CCN2, PAM, HTRA1,
EFHD1, ITGB4, ACTA2, LMNA, ACTN4, SNAI2, EPCAM, EYA2, ENTPD3, REXO2, KLK11, CTSH, RND3, SLC7A5, SPOCK1, PDGFRB, FOXD1, MMP11, SEC14L1, PFN2, KAZN, DTX4, KLK10, JMJD1C, MITF,
ST18, ANKRD11, LRRC15, MED13, AKAP8L, ABHD2, TES, FBLN1, JAG1, RRAGD, PLXNB1, COMP, TJP2, ELF5, CD14, IGSF3, KRT13, CLEC3B, EIF6, ABCC5, SAT1, CUEDC1, OLFML2A, RHOD, SGCE,
FABP4, BTG1, PILRB, PLS3, USP25, MYOF, RAB25, OSBPL3, GUSBP3, TMPRSS4, CLTB, NFAT5, OLFML2B, MEST, PIK3CA, ZSWIM8, TGFA, TCF4, GOLGA8A, KLF5, FN1, LOC105375355, H2BC5, PDGFRL, ASS1,
PPP1R3C, FUT9, BCL3, PPARG, USP32P2, MPPED2, DNAJB2, PKD1P1, TSC22D2, SPON2, MUC1, GABARAPL1, ACKR3, PLEKHA5, IPO13, GPRC5A, CDK2AP1, ADCY9, SLC20A1, SLC31A2, ASAP2, CBX6, BIK, CTBP2, PODXL,
IL1RN, PRSS8, GNA11, NPIPA1, NEBL, DYNLL1, EGFL6, SIX2, ACADVL, ZNF83, DKK1, SWAP70, PLEKHM1, ZNF264, ELF4, TACC2, RGS16, EIF2S3, RIN2, DCN, GAS1, OSR2, MEIS1, NUAK1, TUBB4B

Decreased expression (250):
ACAT2, CLCA1, LSM5, NTS, ARID4A, ADI1, PRDX2, GLIPR1, SELL, FABP1, ATP10B, LGALS13, RARRES1, TFF1, NELL2, UGT2B17, DIRAS3, PDZK1IP1, C7, CDC42, PSAT1, DEFA6, EPHB2, MUC2, GBP1,
TFPI, ITK, SPINK4, CD40, PCSK1, ERAP2, CCNA2, OLFM4, ADGRE1, PAK1, CD2, GAP43, GPR171, SCG5, CD48, TGFBR2, MT1HL1, CFI, ARHGAP15, BST2, PRKCA, PLA2G2A, SRGN, SORD, DEFA5,
DUOX2, MT1E, TSPAN8, GIMAP6, EIF1AY, CASP1, CTSS, CCR7, GIMAP4, SULT1B1, MAMLD1, ARG1, SLC4A1, TMEM14B, HBD, REG3A, NUCKS1, CXCL12, AURKB, CHIT1, GYPC, GIMAP5, BEX1, CXCL11, KRCC1,
KLRB1, GPA33, IL7R, SERPINE2, MT1H, IFITM1, PLN, MT1G, NDC1, FCGBP, PPBP, REG1A, FAM171A1, HMBS, PLP1, CSGALNACT1, SKIC8, IKBKE, ASH2L, NUP37, RAD54B, SFRP1, RPS4Y1, AKR7A3, CDCA4,
IFI16, CIAO3, ATRAID, SPC25, KIF5C, RPS17, GEMIN2, CDCA3, CPVL, FABP7, EIF4EBP1, DDX11, CASP10, TATDN2, MAL, RAD23B, CARMIL1, RPP40, GPR65, TAL1, MS4A3, TSNAX, UGT2A3, HAL, DYRK4,
LYZ, L1TD1, JCHAIN, MDFIC, PADI2, SAMHD1, POLE2, CD1D, AK4, PHB2, MT1F, TRMT5, ABCB1, SERPINA3, PF4, PITX3, FAR2, CHI3L1, ERLIN2, FGF2, RPS5, SLC22A4, DDIT4, CEP15, GATA6,
TMOD1, LST1, BCL11B, EAPP, LAPTM4B, RMND1, ACP3, EML4, MEN1, MMP12, APOA1, CLC, LY96, NUDT21, ACE2, ANO10, LRRN3, BTNL8, MGAM, RBM3, HBB, ACOX2, LARS1, SKA1, OIP5,
DNAJA3, RNASEH2A, THYN1, GUCY2C, STXBP6, UGT2B28, CHEK2, PLGRKT, KYAT3, ZHX2, PDIA3, XK, ANG, AHSP, TYRP1, MDK, EEF1A2, RPA3, CD27, ALAS2, MOCS2, GDI2, MT2A, ITGB3, SLC25A37,
GTF2H5, DCPH1, IL33, NRN1, BIRC5, RPS26, PTPRZ1, RSL24D1, ITM2A, DLGAP5, LCP1, CYBRD1, NOC3L, P2RY14, CPS1, PPP2R3C, SERPINB1, MYO1C, HSD11B1, CCL20, NR3C2, CD69, SNUPN, CTSC, DCXR,
BTN3A2, SLC26A3, CA14, DHCR7, NMT2, ABCA8, GNA13, ROBO1, APOL2, IL18R1, CCNG1, FMO5, MCUB, ADPRM, RNF14, HOXA5, KIF18A, BCAT1, PDE4B, WFDC2, POT1, SELENBP1, FABP6, RPL36, ALDOB

Gene set: ZEB1
zinc finger E-box binding homeobox 1. This gene encodes a zinc finger transcription factor. The encoded protein likely plays a role in transcriptional repression of interleukin 2. Mutations in this gene have been associated with posterior polymorphous corneal dystrophy-3 and late-onset Fuchs endothelial corneal dystrophy. Alternatively spliced transcript variants encoding different isoforms have been described.[provided by RefSeq, Mar 2010] (NCBI Entrez Gene Database, 6935)
Link: https://ncbi.nlm.nih.gov/gene/6935
